# BAY1125976_NCI-H2347

Organism: Homo sapiens
Source: Harmonizome dataset Tahoe Therapeutics Tahoe 100M Perturbation Atlas
Set type: drug perturbation
Association: gene-drug perturbation associations by differential expression of gene following drug perturbation
Measurement: gene expression by RNA-seq

BAY1125976 perturbation in NCI-H2347 cell line (Tahoe Therapeutics)

Increased expression (100):
- HSP90B1 (heat shock protein 90 beta family member 1)
- HSPA5 (heat shock protein family A (Hsp70) member 5)
- HSP90AA1 (heat shock protein 90 alpha family class A member 1)
- MYH9 (myosin heavy chain 9)
- HSP90AB1 (heat shock protein 90 alpha family class B member 1)
- RPS3 (ribosomal protein S3)
- NPM1 (nucleophosmin 1)
- PPP1R15A (protein phosphatase 1 regulatory subunit 15A)
- NAP1L1 (nucleosome assembly protein 1 like 1)
- RPL37A (ribosomal protein L37a)
- RPS12 (ribosomal protein S12)
- RPL23 (ribosomal protein L23)
- HNRNPH1 (heterogeneous nuclear ribonucleoprotein H1)
- PLEC (plectin)
- LAMC2 (laminin subunit gamma 2)
- HNRNPA1 (heterogeneous nuclear ribonucleoprotein A1)
- HMGB2 (high mobility group box 2)
- RPS17 (ribosomal protein S17)
- ENO1 (enolase 1)
- RACK1 (receptor for activated C kinase 1)
- RPLP1 (ribosomal protein lateral stalk subunit P1)
- RPL9 (ribosomal protein L9)
- FTL (ferritin light chain)
- RPS19 (ribosomal protein S19)
- TPM3 (tropomyosin 3)
- MT2A (metallothionein 2A)
- LAMB3 (laminin subunit beta 3)
- HNRNPA2B1 (heterogeneous nuclear ribonucleoprotein A2/B1)
- CALM2 (calmodulin 2)
- CALR (calreticulin)
- RPS8 (ribosomal protein S8)
- RPL13A (ribosomal protein L13a)
- EIF1 (eukaryotic translation initiation factor 1)
- RPLP2 (ribosomal protein lateral stalk subunit P2)
- RPL3 (ribosomal protein L3)
- RPL4 (ribosomal protein L4)
- HSPA8 (heat shock protein family A (Hsp70) member 8)
- PTMA (prothymosin alpha)
- DSPP (dentin sialophosphoprotein)
- TMSB4X (thymosin beta 4 X-linked)
- TPT1 (tumor protein, translationally-controlled 1)
- RPL31 (ribosomal protein L31)
- EEF2 (eukaryotic translation elongation factor 2)
- RPL7 (ribosomal protein L7)
- MYL6 (myosin light chain 6)
- RPL12 (ribosomal protein L12)
- UQCRB (ubiquinol-cytochrome c reductase binding protein)
- RPL36 (ribosomal protein L36)
- RPL19 (ribosomal protein L19)
- RPL26 (ribosomal protein L26)
- EEF1G (eukaryotic translation elongation factor 1 gamma)
- BRD2 (bromodomain containing 2)
- RPL37 (ribosomal protein L37)
- SLC38A1 (solute carrier family 38 member 1)
- TACSTD2 (tumor associated calcium signal transducer 2)
- SKP1 (S-phase kinase associated protein 1)
- HSPD1 (heat shock protein family D (Hsp60) member 1)
- RPL35 (ribosomal protein L35)
- RPL17-C18orf32 (RPL17-C18orf32 readthrough)
- RPSA (ribosomal protein SA)
- CALM1 (calmodulin 1)
- NACA (nascent polypeptide associated complex subunit alpha)
- RPL7A (ribosomal protein L7a)
- EEF1D (eukaryotic translation elongation factor 1 delta)
- RPL18 (ribosomal protein L18)
- RPS27 (ribosomal protein S27)
- VIM (vimentin)
- RPS14 (ribosomal protein S14)
- ANXA1 (annexin A1)
- APLP2 (amyloid beta precursor like protein 2)
- HDGF (heparin binding growth factor)
- SET (SET nuclear proto-oncogene)
- RPL27 (ribosomal protein L27)
- DDIT4 (DNA damage inducible transcript 4)
- RPL5 (ribosomal protein L5)
- RPS6 (ribosomal protein S6)
- KRT18 (keratin 18)
- GPX4 (glutathione peroxidase 4)
- SRRM2 (serine/arginine repetitive matrix 2)
- RPS2 (ribosomal protein S2)
- HYOU1 (hypoxia up-regulated 1)
- PDIA4 (protein disulfide isomerase family A member 4)
- RPS25 (ribosomal protein S25)
- CANX (calnexin)
- RPS29 (ribosomal protein S29)
- EIF2S2 (eukaryotic translation initiation factor 2 subunit beta)
- TPI1 (triosephosphate isomerase 1)
- PEG10 (paternally expressed 10)
- DNAJC5 (DnaJ heat shock protein family (Hsp40) member C5)
- ATF4 (activating transcription factor 4)
- PDIA3 (protein disulfide isomerase family A member 3)
- MSN (moesin)
- G0S2 (G0/G1 switch 2)
- ARL6IP1 (ARL6 interacting reticulophagy regulator 1)
- ABTB2 (ankyrin repeat and BTB domain containing 2)
- PRRC2C (proline rich coiled-coil 2C)
- RPLP0 (ribosomal protein lateral stalk subunit P0)
- RPL36A (ribosomal protein L36a)
- STAT1 (signal transducer and activator of transcription 1)
- RPL11 (ribosomal protein L11)

Decreased expression (100):
- GAPDH (glyceraldehyde-3-phosphate dehydrogenase)
- ITGA2 (integrin subunit alpha 2)
- POTEF (POTE ankyrin domain family member F)
- LPP (LIM domain containing preferred translocation partner in lipoma)
- LIMCH1 (LIM and calponin homology domains 1)
- NDRG1 (N-myc downstream regulated 1)
- SAMD4A (sterile alpha motif domain containing 4A)
- ERO1A (endoplasmic reticulum oxidoreductase 1 alpha)
- FNDC3B (fibronectin type III domain containing 3B)
- IGFBP3 (insulin like growth factor binding protein 3)
- ACTG1 (actin gamma 1)
- NPEPPS (aminopeptidase puromycin sensitive)
- GPRC5A (G protein-coupled receptor class C group 5 member A)
- TRIO (trio Rho guanine nucleotide exchange factor)
- UBC (ubiquitin C)
- EFNA5 (ephrin A5)
- FBXO32 (F-box protein 32)
- PTK2 (protein tyrosine kinase 2)
- FN1 (fibronectin 1)
- SMURF1 (SMAD specific E3 ubiquitin protein ligase 1)
- CD2AP (CD2 associated protein)
- LMO7 (LIM domain 7)
- ERBIN (erbb2 interacting protein)
- TMEM165 (transmembrane protein 165)
- MYO6 (myosin VI)
- ITCH (itchy E3 ubiquitin protein ligase)
- TSC22D2 (TSC22 domain family member 2)
- TM4SF1 (transmembrane 4 L six family member 1)
- FAM3C (FAM3 metabolism regulating signaling molecule C)
- GRB10 (growth factor receptor bound protein 10)
- P4HA1 (prolyl 4-hydroxylase subunit alpha 1)
- RALGPS2 (Ral GEF with PH domain and SH3 binding motif 2)
- CCND1 (cyclin D1)
- S100A10 (S100 calcium binding protein A10)
- NAV2 (neuron navigator 2)
- ZBTB20 (zinc finger and BTB domain containing 20)
- F3 (coagulation factor III, tissue factor)
- LY6E (lymphocyte antigen 6 family member E)
- RBM47 (RNA binding motif protein 47)
- INPP4B (inositol polyphosphate-4-phosphatase type II B)
- MBOAT2 (membrane bound glycerophospholipid O-acyltransferase 2)
- RCOR1 (REST corepressor 1)
- EXT1 (exostosin glycosyltransferase 1)
- SOX4 (SRY-box transcription factor 4)
- TANC2 (tetratricopeptide repeat, ankyrin repeat and coiled-coil containing 2)
- PTPN12 (protein tyrosine phosphatase non-receptor type 12)
- STRN3 (striatin 3)
- KMT2C (lysine methyltransferase 2C)
- RBPJ (recombination signal binding protein for immunoglobulin kappa J region)
- MDK (midkine)
- KDM5B (lysine demethylase 5B)
- FTH1 (ferritin heavy chain 1)
- UBE2H (ubiquitin conjugating enzyme E2 H)
- FUT8 (fucosyltransferase 8)
- ANTXR2 (ANTXR cell adhesion molecule 2)
- AP3B1 (adaptor related protein complex 3 subunit beta 1)
- AKAP13 (A-kinase anchoring protein 13)
- ARHGEF3 (Rho guanine nucleotide exchange factor 3)
- ABCA1 (ATP binding cassette subfamily A member 1)
- TMEM123 (transmembrane protein 123)
- MARCHF6 (membrane associated ring-CH-type finger 6)
- RAI14 (retinoic acid induced 14)
- ARID4B (AT-rich interaction domain 4B)
- ADAM9 (ADAM metallopeptidase domain 9)
- RICTOR (RPTOR independent companion of MTOR complex 2)
- TBL1XR1 (TBL1X/Y related 1)
- WSB1 (WD repeat and SOCS box containing 1)
- CNOT2 (CCR4-NOT transcription complex subunit 2)
- PATJ (PATJ crumbs cell polarity complex component)
- B4GALT5 (beta-1,4-galactosyltransferase 5)
- NF1 (neurofibromin 1)
- MCTP2 (multiple C2 and transmembrane domain containing 2)
- ZFP36L1 (ZFP36 like 1 zinc finger CCCH-type)
- ANXA2 (annexin A2)
- CAPN2 (calpain 2)
- MAML2 (mastermind like transcriptional coactivator 2)
- MAP4 (microtubule associated protein 4)
- DSG2 (desmoglein 2)
- FBXO34 (F-box protein 34)
- CDCP1 (CUB domain containing protein 1)
- ATXN1 (ataxin 1)
- SMURF2 (SMAD specific E3 ubiquitin protein ligase 2)
- LRBA (LPS responsive beige-like anchor protein)
- MICAL3 (microtubule associated monooxygenase, calponin and LIM domain containing 3)
- HLA-B (major histocompatibility complex, class I, B)
- RPS21 (ribosomal protein S21)
- SVIL (supervillin)
- RASA2 (RAS p21 protein activator 2)
- BMPR2 (bone morphogenetic protein receptor type 2)
- ZFAND3 (zinc finger AN1-type containing 3)
- OSMR (oncostatin M receptor)
- CTSB (cathepsin B)
- OCLN (occludin)
- PPP2R3A (protein phosphatase 2 regulatory subunit B''alpha)
- CASK (calcium/calmodulin dependent serine protein kinase)
- CTNNA1 (catenin alpha 1)
- WASF2 (WASP family member 2)
- MAP4K5 (mitogen-activated protein kinase kinase kinase kinase 5)
- RHOA (ras homolog family member A)
- BBX (BBX high mobility group box domain containing)
